Set: CPC006 A375 24H-BRD-K28907958-11.1
Species: Homo sapiens
Database: Enrichr library LINCS L1000 Chem Pert
Set type: genes differentially expressed after treatment with a drug or compound
Resource: https://clue.io/

Up-regulated or higher (257):
AGO2 KCNN4 COIL DHRS7 GGT1 LRPAP1 MTCL1 PRCP APOE C11orf71 CDC14B WASHC3 INPP5D CFH DDX28 GUF1 APOF MOCS2 ENDOU NR3C1 KRT5 RPS6KB1 CGA NPM1 CXCR5
ICOS ZNF148 CCL25 FOXC2 NOS3 AHSG HEMK1 APMAP MAGOHB KIF18B HNRNPAB KDM4A ATP2C1 SYK ARHGAP28 FSD1 AKR1B1 NRXN3 CCDC6 DNMT1 RAD50 EGF NABP1 ALDH3A2 JPT2
ARL8B GPR22 PCNA UBE2C LSM14A FOXI1 ATXN2L POLR1C CEP104 HUNK GTF2H2B ATP11A ITM2B ARSD ANP32E COPS7B CERS4 NR4A1 SFRP1 CCDC59 EZH2 TPSB2 GDF10 GFUS LAMA2
NOX4 SPEN TAX1BP1 ABI2 RTN3 IGHMBP2 SLC19A4P ENC1 ARMC1 ITGB1BP1 MPP3 TAPBPL DGCR6L ATXN10 FSCN1 PGGT1B FOXN3 MYOZ2 CALU AASS HNRNPH3 PRPF18 RIPOR1 GNAZ DTNA
ATP5F1D OAT GGCX SMC1A DGKA CCND1 LDAH HUS1 RBKS ARHGAP33 KLHL11 RAB3GAP1 PRKAG2 TBC1D1 LOC100505650 COPS8 ITGA2B MARS1 PHKB ARID5B NSUN6 ATF1 EI24 ITGB1 ABCF2
AURKA EPB41L3 UBQLN2 BAP1 RGS9 APOO CCR9 DCAF11 ITGB5 CHAF1A PTMA DPM2 DICER1 ELAVL2 TGFB2 AP2S1 BRD3OS PATJ LAMB4 TMEM106C SULT1E1 ARHGEF10 HOMER2 ZNF768 CDH3
ENPP1 TMEM63A RAP1GAP NR0B2 EXOSC4 ADCYAP1 CHD8 L1CAM BAIAP2 CLN8 ACD TAF4 QPCTL BTF3P11 GNL3L IVNS1ABP PGAM1 GALNS RELB UCP3 HNF4G EN2 SMYD3 HLF ITGB3BP
WSB1 EMC7 IRF7 ZNF512B PTK2B KLK13 ABCA6 TAF1D PSORS1C2 TAF1A AQP1 MSX1 KLHL9 PWP1 YME1L1 ATP2B1 UBR7 CMAS PROM1 ALDH1L1 UTP14A HACL2 ATP1B1 FRY LAP3
ATOSB PCBD1 ERO1A TM4SF1 OR7A5 MPC2 KIF22 JAKMIP2 ALDH7A1 BAHCC1 HAVCR1 NPHP4 KCND3 SEC63 CAPG NSUN5 TMEM156 CACNG5 NR1H2 CCND2 ARL4A NR0B1 KCNK5 ABCA5 ARC
DBH TCP10L3 LMO4 MLN FOXL1 OGFRL1 DIPK2B PPP1CA B4GALT4 CARMIL1 GIN1 PIGV ARHGEF3 CHMP4A UGCG REG1CP ITPR1 GPR107 TCERG1 THY1 CHAC1 TFCP2 TXNRD1 INTS9 CD44
TBC1D9B MYCBP2 ZNF10 CCDC177 ITGBL1 FZD3 LOXL3

Down-regulated or lower (249):
RADX, DPYD, GMIP, ARHGAP33, CNPY2, IGF2R, EBP, GRK3, COA1, PUM2, ARHGAP25, H2AC8, DHRS2, TFDP1, CYP1A1, ADI1, ASGR2, AMZ2, RETREG2, FAM53B, BTN3A1, OXCT1, CXCR3, CAPRIN1, KIFBP,
HHEX, GPLD1, PSME2, C2orf68, CNTLN, ADAMTS2, HADHB, CASKIN2, BCAT1, POP4, DSCR4, COL8A1, BRIX1, HNRNPA1, APPBP2, DLD, ECEL1, RAB27A, GRN, FGF18, PIGB, CEP135, POU2F1, PRB1, NPRL2,
CPNE1, DNPH1, TRAM2, MARCKS, H2BC5, CALR, CD47, CCZ1, KHDC4, CTNNA1, NGRN, BCLAF1, PRKACA, CABP1, DCAF13, CDC25A, CAMK2B, AMH, APAF1, CES3, ARHGEF40, ADGRB3, ADCY2, BABAM2, GHR,
MYL9, HLA-DMA, LINC01565, CASP7, AP4S1, ABCC8, CHST3, CLDN18, DCK, PUF60, DLK2, DEGS1, CEP57, FAM50A, WASF3, ZNF821, HBB, CAMK2G, CHKA, CRYBB1, CDH18, ADO, ATP5PB, BLCAP, AJAP1,
CEBPE, PSMC6, CYP2D6, FCAR, ATP5MJ, NENF, CD86, CLXN, KCNN2, COL10A1, ESRRA, GNG11, ARID1A, CEBPB, CRB1, SACK1E, EVA1B, ZNF862, CASP10, C2CD2, NTRK2, PVRIG, CDK10, GABRR2, ACOT13,
FBXW4P1, CETP, RPL39L, H2BC8, CREBBP, CD84, ACTR5, KDSR, GPRC5B, EEF1D, CLEC5A, FUBP1, AOAH, ATP6V0C, CLEC7A, CSGALNACT2, LYRM1, EGFR, ATP7A, KIF14, MACF1, CCDC33, DOT1L, GP2, HPGDS,
CPNE6, GUCY1A2, CNTNAP1, CACNA1I, CYP19A1, GNB3, FERMT2, STAT5B, TMEM259, DENR, COPE, GNAS, GPR25, ZSCAN18, CENPA, NT5DC2, CRISP3, SPDEF, APC2, GPX7, CYP2C9, H2AZ2, COPB2, ARMCX6, ASPH,
DIAPH1, HOXB8, CEACAM5, DNAH3, DPY19L2P2, GPATCH3, FH, COL4A6, LINC00574, ABCD1, HMGCS1, ADD3, CIB2, TOP2A, COL16A1, ASB1, DUSP3, ELMO1, FXR2, CD6, AOPEP, GTPBP4, CCDC92, PEBP1, FAM114A2,
DAXX, GRAMD1C, ZC2HC1C, CPSF1, CCDC28B, CAPNS1, ATP8B4, IKBKE, HROB, CRK, ATP6V0A2, PTK2, EIF5A, DBN1, CCDC85B, CYLD, GTF2A1, FAM215A, LRRC41, ZSCAN2, ATXN10, HLA-DRB6, UBE3B, CLTCL1, RPL23AP7,
CDC5L, CACNB1, AGGF1, ACTB, ATP6V1D, RPN1, AP3S2, PPIG, BFAR, ASS1, GFI1B, CSPG4, B4GALT7, SDHB, CPSF7, LSR, EIF4G1, COL1A1, COL5A1, TIMM17B, CD69, CTSH, KCNJ5, CDKL5
